Organism: Homo sapiens
Source: Enrichr library HDSigDB Human 2021
Set type: gene signatures collected for Huntington's disease research
Resource: https://www.hdinhd.org/

Genes (178):
ADAMTSL1, SYT1, ENPP5, CCDC126, MFAP3, DNAJC14, SLC6A19, DDI2, SLC35D4, JMJD1C, PRPF8, RAB3GAP2, SEPSECS, FADS6, RCBTB2, ZDHHC9, IPO9, THADA, ADRA1A, KLHL5, SNTB1, KATNIP, ATXN3, MAST4, HHIPL1,
MYNN, VPS8, HELZ, AQR, PIGR, CUL9, PRKCA, ABI1, DCTN1, EPG5, RPTOR, CEP120, TOM1L2, AMMECR1L, KIF13B, MARCHF6, CHM, RNF4, WRN, JADE2, WASHC5, CORO7, CHMP1B2P, CYFIP1, PCED1B,
EXPH5, DOCK4, ERLIN2, SIAE, TBCK, USP8, CCDC15, UBE3B, PCDHGA12, MDC1, RASA3, SETBP1, DNAJC16, ABCA5, LIMD1, CTNND1, NKIRAS2, ANK3, PPP6R2, GTF3C3, PTK2B, FN1, HHAT, ATP7B, SIKE1,
RAB11FIP5, EXOC4, CHMP1B, OSBP2, PCIF1, COG5, SLC10A5, SPG11, LRP1, ABHD15, BBX, TECPR1, TMEM123, SNX29P2, UEVLD, TLN2, ENOX2, PTPRA, EML6, TEX261, RFC1, MPDZ, TBC1D5, LPP, SBF2,
MTMR9, CLASP2, MORC4, TRIM23, RNF141, DLG5, TRIP12, FMR1, CSNK1A1, SNX29, KCTD20, HIVEP1, SNRNP200, VPS39, ALKBH8, MASP1, MGAT5, CFAP97, CLINT1, POLDIP3, TBC1D22A, MED1, GEN1, APPBP2, RBL2,
MBTPS2, DPY19L4, CKAP5, LTN1, ATE1, KIF3B, DHDH, TMEM63A, SMCR8, MGAM, GPAM, DOP1A, WIPF3, FUCA2, AFF1, EPM2A, VIRMA, RP2, METTL4, SLC2A13, GALNT10, FKTN, SNX14, DOCK1, POLR3B,
ADCY9, MID2, TMEM94, CDK5RAP2, PIGG, LRBA, DIAPH1, FBH1, MRE11, PSKH1, TTC39B, SLC4A4, SFT2D2, PC, GOLGB1, TRIM44, VPS4B, AMBRA1, STK4, CPNE3, TLE3, NIBAN2, ARMH3, DENND2D, FAM219A,
INTU, MYO1D, DOCK8

Gene set: Liver RNA M34 Module (Darkmagenta) PMID26900923
Study: PMID:26900923
